Organism: Homo sapiens
Source: Enrichr library LINCS L1000 Chem Pert
Set type: genes differentially expressed after treatment with a drug or compound
Resource: https://clue.io/

Up-regulated or higher (149):
- STIMATE (STIM activating enhancer)
- ARL6IP1 (ARL6 interacting reticulophagy regulator 1)
- SLC27A3 (solute carrier family 27 member 3)
- R3HDM4 (R3H domain containing 4)
- RFC2 (replication factor C subunit 2)
- FBXO21 (F-box protein 21)
- NR0B1 (nuclear receptor subfamily 0 group B member 1)
- CYTH1 (cytohesin 1)
- ATP6V0E2 (ATPase H+ transporting V0 subunit e2)
- CASP6 (caspase 6)
- DNAH9 (dynein axonemal heavy chain 9)
- PRAF2 (PRA1 domain family member 2)
- CNTN1 (contactin 1)
- DPT (dermatopontin)
- CRTC3 (CREB regulated transcription coactivator 3)
- CYLD (CYLD lysine 63 deubiquitinase)
- COPZ2 (coat protein complex I subunit zeta 2)
- ASRGL1 (asparaginase and isoaspartyl peptidase 1)
- ARIH1 (ariadne RBR E3 ubiquitin protein ligase 1)
- BTN2A2 (butyrophilin subfamily 2 member A2)
- AKR1B1 (aldo-keto reductase family 1 member B)
- BCLAF1 (BCL2 associated transcription factor 1)
- CDC40 (cell division cycle 40)
- MLNR (motilin receptor)
- JPT2 (Jupiter microtubule associated homolog 2)
- ZC3H7B (zinc finger CCCH-type containing 7B)
- DMWD (DM1 locus, WD repeat containing)
- RBMS1 (RNA binding motif single stranded interacting protein 1)
- IGHM (immunoglobulin heavy constant mu)
- CCL25 (C-C motif chemokine ligand 25)
- REG1CP (regenerating family member 1 gamma, pseudogene)
- SMC1A (structural maintenance of chromosomes 1A)
- NOTCH1 (notch receptor 1)
- HNRNPAB (heterogeneous nuclear ribonucleoprotein A/B)
- C1QA (complement C1q A chain)
- HACD3 (3-hydroxyacyl-CoA dehydratase 3)
- CACNB1 (calcium voltage-gated channel auxiliary subunit beta 1)
- FAM153A (family with sequence similarity 153 member A)
- EML3 (EMAP like 3)
- UTP14A (UTP14A small subunit processome component)
- HEMK1 (HemK methyltransferase 1, mitochondrial release factors N(5)-glutamine)
- CEACAM7 (CEA cell adhesion molecule 7)
- HMGA2 (high mobility group AT-hook 2)
- DSG2 (desmoglein 2)
- PAN2 (poly(A) specific ribonuclease subunit PAN2)
- CHMP1B (charged multivesicular body protein 1B)
- ARHGAP33 (Rho GTPase activating protein 33)
- ZNF586 (zinc finger protein 586)
- ATRAID (all-trans retinoic acid induced differentiation factor)
- ATP11A (ATPase phospholipid transporting 11A)
- OR10H2 (olfactory receptor family 10 subfamily H member 2)
- SPEN (spen family transcriptional repressor)
- RENBP (renin binding protein)
- AURKA (aurora kinase A)
- PTK2B (protein tyrosine kinase 2 beta)
- CD44 (CD44 molecule (IN blood group))
- EN1 (engrailed homeobox 1)
- NOP16 (NOP16 nucleolar protein)
- BOP1 (BOP1 ribosomal biogenesis factor)
- NR0B2 (nuclear receptor subfamily 0 group B member 2)
- CILP (cartilage intermediate layer protein)
- EPOR (erythropoietin receptor)
- CRKL (CRK like proto-oncogene, adaptor protein)
- CEP76 (centrosomal protein 76)
- ADRA2A (adrenoceptor alpha 2A)
- ARRB2 (arrestin beta 2)
- SH3BP5 (SH3 domain binding protein 5)
- STXBP2 (syntaxin binding protein 2)
- CDHR1 (cadherin related family member 1)
- RITA1 (RBPJ interacting and tubulin associated 1)
- MELK (maternal embryonic leucine zipper kinase)
- C1orf35 (chromosome 1 open reading frame 35)
- CUL9 (cullin 9)
- CBLB (Cbl proto-oncogene B)
- BATF (basic leucine zipper ATF-like transcription factor)
- CNPY2 (canopy FGF signaling regulator 2)
- KLHL21 (kelch like family member 21)
- GYG2 (glycogenin 2)
- PRKAG2 (protein kinase AMP-activated non-catalytic subunit gamma 2)
- CST8 (cystatin 8)
- ANKRD12 (ankyrin repeat domain 12)
- FSCN1 (fascin actin-bundling protein 1)
- ERLIN1 (ER lipid raft associated 1)
- NREP (neuronal regeneration related protein)
- CRY2 (cryptochrome circadian regulator 2)
- AK2 (adenylate kinase 2)
- EPHX2 (epoxide hydrolase 2)
- ATG3 (autophagy related 3)
- GLP2R (glucagon like peptide 2 receptor)
- HFE (homeostatic iron regulator)
- ELAVL1 (ELAV like RNA binding protein 1)
- CPS1-IT1 (CPS1 intronic transcript 1)
- GABRB3 (gamma-aminobutyric acid type A receptor subunit beta3)
- CCDC59 (coiled-coil domain containing 59)
- CCDC22 (CCC complex scaffolding subunit CCDC22)
- SLC14A2 (solute carrier family 14 member 2)
- CAP2 (cyclase associated actin cytoskeleton regulatory protein 2)
- HSP90B1 (heat shock protein 90 beta family member 1)
- LAP3 (leucine aminopeptidase 3)
- C5 (complement C5)
- ERG (ETS transcription factor ERG)
- REEP5 (receptor accessory protein 5)
- PLCE1 (phospholipase C epsilon 1)
- FCGR2C (Fc gamma receptor IIc (gene/pseudogene))
- C11orf71 (chromosome 11 open reading frame 71)
- NABP1 (nucleic acid binding protein 1)
- DICER1 (dicer 1, ribonuclease III)
- BCR (BCR activator of RhoGEF and GTPase)
- MBNL1 (muscleblind like splicing regulator 1)
- PCLAF (PCNA clamp associated factor)
- BHMT (betaine--homocysteine S-methyltransferase)
- BAIAP2 (BAR/IMD domain containing adaptor protein 2)
- CLDN15 (claudin 15)
- APBA1 (amyloid beta precursor protein binding family A member 1)
- FAM149B1 (family with sequence similarity 149 member B1)
- PKP3 (plakophilin 3)
- BSPRY (B-box and SPRY domain containing)
- NALF1 (NALCN channel auxiliary factor 1)
- BAX (BCL2 associated X, apoptosis regulator)
- FNBP1 (formin binding protein 1)
- HNF4G (hepatocyte nuclear factor 4 gamma)
- FAIM (Fas apoptotic inhibitory molecule)
- NPR1 (natriuretic peptide receptor 1)
- SIRT3 (sirtuin 3)
- AASS (aminoadipate-semialdehyde synthase)
- RASA1 (RAS p21 protein activator 1)
- DUSP5 (dual specificity phosphatase 5)
- ADH5 (alcohol dehydrogenase 5 (class III), chi polypeptide)
- ACSBG1 (acyl-CoA synthetase bubblegum family member 1)
- ARMC9 (armadillo repeat containing 9)
- GTPBP1 (GTP binding protein 1)
- CHD8 (chromodomain helicase DNA binding protein 8)
- CDH4 (cadherin 4)
- CAPN10 (calpain 10)
- PRCP (prolylcarboxypeptidase)
- GRN (granulin precursor)
- POU5F1P4 (POU class 5 homeobox 1 pseudogene 4)
- DBH (dopamine beta-hydroxylase)
- DUSP22 (dual specificity phosphatase 22)
- ASMTL (acetylserotonin O-methyltransferase like)
- ARHGAP35 (Rho GTPase activating protein 35)
- HSPH1 (heat shock protein family H (Hsp110) member 1)
- BTD (biotinidase)
- CDH3 (cadherin 3)
- HACL2 (2-hydroxyacyl-CoA lyase 2)
- CLN3 (CLN3 lysosomal/endosomal transmembrane protein, battenin)
- BACE1 (beta-secretase 1)
- CCR9 (C-C motif chemokine receptor 9)
- NFIB (nuclear factor I B)

Down-regulated or lower (60):
- COPB2 (coat protein complex I subunit beta 2)
- TLE6 (TLE family member 6, subcortical maternal complex member)
- ZNF821 (zinc finger protein 821)
- ARID4B (AT-rich interaction domain 4B)
- BCL6 (BCL6 transcription repressor)
- GP2 (glycoprotein 2)
- EPHA3 (EPH receptor A3)
- JMJD7 (jumonji domain containing 7)
- ARSD (arylsulfatase D)
- EPS8L2 (EPS8 signaling adaptor L2)
- DNAI2 (dynein axonemal intermediate chain 2)
- NMT1 (N-myristoyltransferase 1)
- GNPAT (glyceronephosphate O-acyltransferase)
- TNFAIP8 (TNF alpha induced protein 8)
- PDIA5 (protein disulfide isomerase family A member 5)
- ZNF79 (zinc finger protein 79)
- ALDH9A1 (aldehyde dehydrogenase 9 family member A1)
- TSPAN3 (tetraspanin 3)
- AFM (afamin)
- DCAF6 (DDB1 and CUL4 associated factor 6)
- CMKLR1 (chemerin chemokine-like receptor 1)
- ZNHIT6 (zinc finger HIT-type containing 6)
- ARID5B (AT-rich interaction domain 5B)
- ACTL7A (actin like 7A)
- ARID3B (AT-rich interaction domain 3B)
- NRXN2 (neurexin 2)
- LPCAT4 (lysophosphatidylcholine acyltransferase 4)
- SEC63 (SEC63 protein translocation regulator)
- HAND2 (heart and neural crest derivatives expressed 2)
- AUP1 (AUP1 lipid droplet regulating VLDL assembly factor)
- GUF1 (GTP binding elongation factor GUF1)
- GPAA1 (glycosylphosphatidylinositol anchor attachment 1)
- LIPA (lipase A, lysosomal acid type)
- EHBP1 (EH domain binding protein 1)
- BCAR3 (BCAR3 adaptor protein, NSP family member)
- KIAA0509
- CLEC1B (C-type lectin domain family 1 member B)
- ZNHIT2 (zinc finger HIT-type containing 2)
- IDUA (alpha-L-iduronidase)
- ATP9A (ATPase phospholipid transporting 9A)
- CCND2 (cyclin D2)
- CIITA (class II major histocompatibility complex transactivator)
- TANC2 (tetratricopeptide repeat, ankyrin repeat and coiled-coil containing 2)
- TALDO1 (transaldolase 1)
- CD4 (CD4 molecule)
- LPGAT1 (lysophosphatidylglycerol acyltransferase 1)
- CD3G (CD3 gamma subunit of T-cell receptor complex)
- ALDOA (aldolase, fructose-bisphosphate A)
- ZNF787 (zinc finger protein 787)
- ISL1 (ISL LIM homeobox 1)
- CD8B (CD8 subunit beta)
- PLEKHH3 (pleckstrin homology, MyTH4 and FERM domain containing H3)
- XPNPEP2 (X-prolyl aminopeptidase 2)
- SLF2 (SMC5/6 complex localization factor 2)
- RNF19A (ring finger protein 19A, RBR E3 ubiquitin protein ligase)
- ZNHIT3 (zinc finger HIT-type containing 3)
- CLUL1 (clusterin like 1)
- ESRRA (estrogen related receptor alpha)
- TPSB2 (tryptase beta 2)
- SGF29 (SAGA complex associated factor 29)

Gene list: CPC010 MCF7 6H-BRD-K92317137-10.0
